# CPC014 PC3 24H-BRD-A20697603-10.0

Organism: Homo sapiens
Source: Enrichr library LINCS L1000 Chem Pert
Set type: genes differentially expressed after treatment with a drug or compound
Resource: https://clue.io/

Up-regulated or higher (104):
ABCF2, ADH5, ADRA2B, AGPAT5, AGRN, ALDH3A2, AOX1, ARHGAP19, ARIH1, ATOSB, BAG3, BCL6, BEX4, BMAL1, BRD3OS, C11orf71, CACNA1G, CALU, CCDC59, CD44, CLCNKB, CNOT3, COCH, CYP51A1, DICER1,
DMWD, DTNA, EHD2, EPOR, EPS15, ERG, GJB3, HAVCR1, HNRNPA3, HUNK, HUS1, ICE1, IFI44L, IL12A, IL17RC, IL1R2, IMPDH1, ITCH, ITIH4, KCNA3, KCNQ4, KDM4A, KDM5B, LAMP2, LOX,
LY75, MARS1, MCUR1, MELK, MS4A12, MSX1, NOX4, NOX5, NPAS1, NPAS2, NPBWR2, NPM1, NPR2, NPR3, NPTN, NPY, NRP1, NRSN2, NRTN, NRXN3, PATJ, PAX8, PIGF, POU3F2, PPCDC,
PPFIBP2, PPIA, PRAMEF11, PRCP, PSORS1C2, PTMA, PTPRC, QKI, RAB3GAP1, RENBP, RGS9, RTN3, SERPINA6, SHTN1, SLC14A2, SULT1E1, TADA3, TAF1D, TCF12, TCF3, TCP10L3, TG, TGM2, TM4SF1, TM9SF1,
TMPRSS3, WFDC8, ZKSCAN4, ZNF407

Down-regulated or lower (118):
GFPT1 ABCF1 BBS4 KIF14 TPM1 PLEKHM1 FGFR2 TRIB1 FERMT2 DAG1 IKBKE CCDC106 C10orf95 CCHCR1 CASP3 DNAH3 COPB2 ARPC2 CD209 CD84 APRT ELF5 ADM ACSBG1 C2CD2
DUSP3 CSPG4 ATG9A PSMD2 LYRM1 CCL19 CLEC4M ABCA5 ACAT1 EED CES3 ABCG4 CNOT4 DICER1 LINC01565 HIKESHI BAD DNAJC4 QTMAN METRN ARID4B ARIH2 APOBR APBB2 CADM4
EIF4EBP1 AHNAK FRMD4B ATXN7L1 IARS2 EPHB1 OXCT1 FIS1 ARL3 GNPDA1 EPX BMP7 PRR7 ADO APOC1 SOCS2 BBIP1 AFM BNIP3L LPCAT4 ABCA6 BMP1 XYLB CEP83 SCP2
HNRNPH2 ARHGDIA CHMP6 EIF2B3 AMACR COG7 AASDHPPT CCN2 STAT5B AKT3 HPRT1 JMJD6 CPNE6 ESS2 CCL18 ESRRA CRYGC CD86 AKR1C1 LINC00574 MAPKAPK2 INTS3 B3GALT2 RAI14 ZNF451
NFKB2 CEP97 ATP6V1D ASS1 HCN2 BHLHE40 SH3BP5 CREB3L1 RECK AP1M2 ATPAF2 EBAG9 BNIP3 CHIC2 MYL9 AQP1 ELP5 CARD10
